# RP11-398K22.12-ASO_G0229852_05-DEGs

Organism: Homo sapiens
Source: Enrichr library FANTOM6 lncRNA KD DEGs
Set type: genes differentially expressed after knockdown, knockout, mutation or overexpression of the named gene
Resource: https://fantom.gsc.riken.jp/6/

Up-regulated or higher (11):
ABCA7, DLL3, GPANK1, HRCT1, ITGA2, PTRHD1, RAC2, RPL14P1, RPL34-DT, SPAAR, ZFP37

Down-regulated or lower (76):
ADSS2 ANTXR2 ARB2A ASPHD1 ATM ATP6V1C1 BCL2 BMP4 C1orf21 CAMKK2 CAMSAP2 CCDC117 CDCA7L CDH13 CENPP COPG1 CTNNB1 DHX37 DLST DOT1L DUSP22 EEFSEC EFCAB14 EML4 ENAH
EP400 ERCC2 ERGIC1 ESYT2 F3 FGF1 FMNL3 FOXN3 FUT8 GAB2 GALNT18 HMGCS1 HSPB7 IFI27L1 IL4I1 INSIG1 IQGAP3 JCAD KATNAL1 KDM3A KMT2C LOC122539212 LRBA MAP2 MICALL1
MRPS31 MYH9 MYPN NSD2 NUP62 OXTR PKD2 RAP1GDS1 SCAP SLC35D2 SLC66A3 SMARCAL1 SPTBN1 SQLE STK40 SUSD6 TBCD THAP4 TLE1 TMEM181 TMEM39B TMTC2 TOX2 TPCN1 TULP4
URI1
